# SOX2 KO HUMAN GSE59234 CREEDSID GENE 2957 UP

Organism: Homo sapiens
Source: ChEA3 benchmark signatures
Content: genes that go up after a single transcription factor is knocked out, knocked down or overexpressed (GEO study)

Genes (259):
FSHR, DAB2, CNN1, MIR1915HG, SPSB4, MBNL2, CTSV, PLAUR, ACKR3, ADGRD1, HPGD, BTD, DLL3, CER1, SLFN5, DACT1, NYNRIN, ABR, MEGF9, TLN2, CACNA2D4, EYA1, MFAP4, GATA3, GAP43,
DNAJC15, GABRG3, SERTAD4, GPRIN3, EBF1, SLIT3, RTN4RL1, KLHL14, PDE6B, NTF3, HEG1, BMP2, OPTC, SEMA3C, TET2, GRHL3, ZCCHC12, PKDCC, YPEL2, LIFR, MCC, LPAR1, ADAMTS6, FRZB, PDK2,
ZNF596, CDH1, NLGN3, FKBP7, TINAGL1, CDON, MAML3, ALPK2, CACNA1G, HSPB8, TMOD1, GABRA3, ASS1, IRX3, KLF8, COBL, FXYD6, NOG, SLC24A3, SLC46A3, DISP1, SLC29A4, MSX2, CHI3L1, ATP1B2,
FIGNL2, ABCG1, CASTOR2, RXRG, SELENOP, PLXNA2, SLC16A13, LRRTM1, SKIDA1, GCNA, NAALAD2, PTCH1, MALT1, NCAM1, NHSL3, CADM2, LDB2, TESC, TTYH2, SVEP1, TRIP10, SESN3, FOXO4, AIM2, APLNR,
CASTOR3P, PTCHD1, PLCE1, TSPAN7, FST, AHNAK, PRICKLE3, SLC9A9, CNTFR, GAD1, PAMR1, FABP3, ATP1A2, GDAP1L1, SSBP2, TENM4, HES1, MYOCD, ZNF665, NEBL, LHX5, FOLR1, NFATC2, LGR5, GREB1L,
COL1A2, TGFB2, SHISA2, ATP2B4, LGI1, FMOD, PRICKLE2, GTF2IRD2B, ADGRA2, PDE1B, TMTC2, LRRC4B, LEF1, GYPE, ARRDC3, INS-IGF2, GREM1, ARSI, CDA, ITGA5, EFNA1, LUM, SLC7A8, SLC2A12, PTPRO,
HAS2, GTF2A1L, ATP6V0D2, CCIN, LINC00260, SLC35F4, LINC01124, SOCS1, BTBD8, ELF4, TGFB1, VAMP8, CALB1, PBX3, ST8SIA2, STOX1, MBNL3, PKNOX2, CADM3, TMEM255A, RAB3C, SNAI2, DKK1, PRTG, GLIPR2,
CCNG2, CITED2, KEL, PTGS1, ELF3, CREB3L1, GYPB, CA11, ROR2, WLS, EOMES, ST3GAL6, RCBTB2, PDE4D, CYP27C1, BDP1, DOK4, ENOX1, SYTL5, CNTN1, TMEM38B, SHB, BOC, PIK3R3, MED12,
CDR1, LNPEP, TMEM88, DNASE2, SLC1A2, NKAIN4, NPFF, IRAK4, TBX22, KCNIP1, DOK5, SLIT2, LHX1, BCL6, MIXL1, TCP11L2, PYGM, ARID5B, UBD, MYL4, FN1, SYNDIG1, PRKD1, SAMD3, SEMA3E,
CHST11, CA8, PCOLCE, B3GLCT, CYP26A1, PLA2G2A, SDK2, WNT2B, ACTC1, KRT19, GAS7, TIMP2, RGS5, EBF2, EPHB3, CDH11, PLPP4, NDRG2, VEPH1, ARHGAP28, HAND1, NRIP1, LRIG3, TAS2R10, SPARCL1,
SEMA6D, GLRA4, ATOSA, CFAP91, ZNF536, LHFPL6, C5, ZNF846, COTL1
